Organism: Homo sapiens
Source: Harmonizome dataset NIBR DRUG-seq U2OS MoA Box Gene Expression Profiles
Set type: drug perturbation
Association: gene-drug perturbation associations by differential expression of gene following drug perturbation
Measurement: gene expression by RNA-seq

Increased expression (4):
PPDPF, CDC20, NBEAL1, RPL12

Gene set: DC-39-CT52_0.1uM
Dose=0.1uM (Novartis)
